Gene list: BRD-K06569345_HG-5-88-01_MDAMB231_3_h_3.33_um
Species: Homo sapiens
Database: Harmonizome dataset LINCS L1000 CMAP Signatures of Differentially Expressed Genes for Small Molecules
Set type: small molecule perturbation
Association: gene-small molecule associations by differential expression of gene following small molecule perturbation
Measurement: gene expression by L1000 assay

Increased expression (27):
- 1060P11.3
- ABL1 (ABL proto-oncogene 1, non-receptor tyrosine kinase)
- APOE (apolipoprotein E)
- ARL4C (ARF like GTPase 4C)
- CALR (calreticulin)
- CRLF1 (cytokine receptor like factor 1)
- CST3 (cystatin C)
- CYBA (cytochrome b-245 alpha chain)
- DDIT4 (DNA damage inducible transcript 4)
- DSP (desmoplakin)
- EEF1A2 (eukaryotic translation elongation factor 1 alpha 2)
- H1-0 (H1.0 linker histone)
- KAZN (kazrin, periplakin interacting protein)
- KLK6 (kallikrein related peptidase 6)
- KLK7 (kallikrein related peptidase 7)
- LXN (latexin)
- LY6E (lymphocyte antigen 6 family member E)
- MAFF (MAF bZIP transcription factor F)
- MSLN (mesothelin)
- NFIL3 (nuclear factor, interleukin 3 regulated)
- NFKBIA (NFKB inhibitor alpha)
- OPN3 (opsin 3)
- PPL (periplakin)
- RGS1 (regulator of G protein signaling 1)
- RNASE1 (ribonuclease A family member 1, pancreatic)
- SLC7A5 (solute carrier family 7 member 5)
- TIPARP (TCDD inducible poly(ADP-ribose) polymerase)

Decreased expression (43):
- IL13RA2 (interleukin 13 receptor subunit alpha 2)
- MEIS1 (Meis homeobox 1)
- PLPP3 (phospholipid phosphatase 3)
- HOXA10 (homeobox A10)
- ADRB2 (adrenoceptor beta 2)
- EFNB2 (ephrin B2)
- OLFM4 (olfactomedin 4)
- TIMP3 (TIMP metallopeptidase inhibitor 3)
- SULF1 (sulfatase 1)
- HMGCS1 (3-hydroxy-3-methylglutaryl-CoA synthase 1)
- CHI3L1 (chitinase 3 like 1)
- CD24 (CD24 molecule)
- GPX2 (glutathione peroxidase 2)
- DST (dystonin)
- DUSP6 (dual specificity phosphatase 6)
- CDC25A (cell division cycle 25A)
- NTRK2 (neurotrophic receptor tyrosine kinase 2)
- TBC1D9 (TBC1 domain family member 9)
- AKR1C1 (aldo-keto reductase family 1 member C1)
- HMGCS2 (3-hydroxy-3-methylglutaryl-CoA synthase 2)
- ITGA6 (integrin subunit alpha 6)
- CCN2 (cellular communication network factor 2)
- LRRC17 (leucine rich repeat containing 17)
- ESR1 (estrogen receptor 1)
- CRISPLD2 (cysteine rich secretory protein LCCL domain containing 2)
- MECOM (MDS1 and EVI1 complex locus)
- TCN1 (transcobalamin 1)
- CXCL14 (C-X-C motif chemokine ligand 14)
- AKR1C3 (aldo-keto reductase family 1 member C3)
- SOX11 (SRY-box transcription factor 11)
- IGF2BP3 (insulin like growth factor 2 mRNA binding protein 3)
- CX3CR1 (C-X3-C motif chemokine receptor 1)
- SIRT3 (sirtuin 3)
- MAGEA6 (MAGE family member A6)
- ARHGDIB (Rho GDP dissociation inhibitor beta)
- LTBP1 (latent transforming growth factor beta binding protein 1)
- FABP4 (fatty acid binding protein 4)
- KCNJ15 (potassium inwardly rectifying channel subfamily J member 15)
- MAGEA3 (MAGE family member A3)
- CEBPA (CCAAT enhancer binding protein alpha)
- MYC (MYC proto-oncogene, bHLH transcription factor)
- COL3A1 (collagen type III alpha 1 chain)
- AKR1C2 (aldo-keto reductase family 1 member C2)
